# Tirofiban

Organism: Homo sapiens
Source: Enrichr library LINCS L1000 Chem Pert Consensus Sigs
Set type: genes differentially expressed after treatment with a drug or compound
Resource: https://maayanlab.cloud/sigcom-lincs/#/Download

Up-regulated or higher (246):
DCBLD2, EIF5A, AOC3, DKK3, ATP5PD, CTSZ, PRIM1, EXOSC10, ID1, GIMAP6, EIF5, ANXA3, HAT1, UBE2E3, UCHL1, DNAJA1, RNASE6, SCUBE2, NAXD, COL4A6, SET, KIF14, PPP2CB, TNIK, LAPTM4B,
UCHL3, HBB, PLK1, HLTF, GGT1, SYNPO, RPS4Y1, DEPP1, CKS1B, TRAT1, TPX2, GASK1B, RBP1, CYBB, TESC, HSBP1, RPA3, PHF11, PBX3, GPR171, DNAJA3, PSMA6, KIF1B, GIMAP4, LUM,
SORL1, GAL, CD99, TGFBR2, CLEC2B, CENPF, BID, TNFSF10, PUF60, SMYD2, FXYD5, TM4SF1, LGALS2, TPM2, MT1E, GTF2I, CASP2, PRKACB, DSE, MT1H, NUDT21, MNDA, TCF12, ATP2B4, LAP3,
SKA1, KDM5D, KLK5, CD3E, CCNF, ATP10D, NUP85, CD2, CCND2, INPP4B, SPARC, CX3CR1, SAMHD1, PFKFB3, PBX1, TRIM14, MRPL58, PSAT1, CD3G, CXCL14, HAL, EIF1AY, TBL1XR1, FKBP5, XRCC5,
NELL2, GEMIN2, GIMAP5, BORA, WDR76, IL13RA2, CDC42, E2F2, LHFPL6, BARD1, CCR2, PRKCQ, MT1HL1, IFI16, CCNA2, CSGALNACT1, COL4A5, PON3, LGALS1, ITGA6, PDGFD, TLR4, SSBP2, RERE, KLHL21,
STOM, RAP1GAP2, WT1, IL32, NSG1, ABCC4, SUSD5, MGAM, BMP4, PNKP, CFH, HOXB6, PTPN4, LASP1, GNAI3, ITM2A, ARL6IP1, MT1G, RSAD2, ZBTB16, NUDT9, ING2, CTSS, ODC1, IDE,
PAK1, POLG2, CA2, MRTO4, RPS26, LANCL1, CXADR, CD44, SMARCA1, AREG, RAP1GDS1, GLDC, SPC25, PSMD14, HERC5, SRP72, NEIL3, CFI, TFDP1, COL8A1, MPO, IL18R1, GJA1, AXL, TENT5A,
TMEM204, GNG11, RBBP4, DIAPH2, ADD3, FABP7, JPT1, CASP1, IFI44L, RIN2, RBMS1, CD302, NUSAP1, DIO2, AK2, HSD11B1, CTSC, BTG3, CLC, VEGFC, ZEB1, EREG, SMAD1, CALM3, SORD,
XPO7, GBP1, IFRD2, AURKB, CNBP, POLR2I, ECPAS, IFI44, RALB, TXNDC9, CYBRD1, SRM, MYO1B, FKBP14, SLC39A14, ERG, NOLC1, CHIC2, MTREX, ARG1, PRPF4, CLU, MRPS7, KCNJ16, NPY1R,
CD1D, FJX1, SAP30BP, NREP, PPP3CA, ELK3, LOX, NMI, BDNF, CADM1, CD96, MT1F, TAL1, UBL4A, S100A7, OAS3, CXCL11, CPS1, CD36, ANOS1, QDPR

Down-regulated or lower (241):
S100A8, PENK, CD200, LTF, ATP6V1D, KRT23, FXYD3, SLC25A6, COBL, MSLN, XYLT1, PEG10, CLDN3, RCAN2, PUDP, ACKR3, SLC25A1, COL6A3, STAT5A, PTPRN2, TMEM176B, SQSTM1, HMOX1, DEPTOR, IRS1,
PRUNE2, SPRY4, PHYH, RAB9A, TFF3, GCNT3, HMGCS2, CES1, ENPP2, EXPH5, CCNA1, PHLDA2, KRT7, FCGBP, MAGEA6, INSIG1, ATP6V1F, AP5M1, TAC1, HPGD, KRT14, TVP23B, MUC2, SOX10, SIX1,
SCGB2A1, SPINT1, AHNAK2, GPER1, PYROXD1, CAPN1, COL6A2, SDHD, LHPP, KDM6A, SLC26A2, PLS1, PROM1, TFF1, COL6A1, CDK14, BMP7, PPIB, ABHD4, MME, MICAL1, TMPRSS4, WDTC1, ARHGAP44, NMNAT2,
MOK, FOXD1, EYA2, SERTAD2, SLC38A1, TNC, HP, RTN2, MYO5C, VPS4B, CLCA4, GDF15, DCK, CEACAM7, SATB2, DMBT1, NR1H2, ARMCX1, ANXA4, ELF5, TMSB15A, CCND1, PLXND1, FGF9, MAGEA12,
PODXL, MUC5B, RBP4, DST, RND3, DSP, BPIFA1, PIR, AOC1, SERPINF1, CD9, HMG20B, CD177, CPT1A, ELOVL1, MEF2C, LCN2, TTC39A, TPPP3, ZDHHC13, KLK6, ABCA5, CA12, COXFA4L2, IL17RB,
MICAL3, ZSWIM8, BAMBI, BCL2A1, MLPH, CRABP1, RNH1, GPNMB, SRGN, EIF1AX, MMP1, CLIC5, VEGFA, DUSP11, TNFAIP3, IER5, S100P, SC5D, S100A9, EMX2, DDAH1, CDC20, ABHD17A, GOLGA8H, TRIM29,
S100A14, ASS1, MPPED2, GPX4, KRT15, MSRA, CHI3L1, WASL, GPR137B, PERP, SRD5A1, PPFIBP2, KLHL24, PRR7, PLD3, GSTK1, KLK11, CCL18, AVL9, SPON2, RRBP1, SERPINA1, ADGRG2, RRAGD, GALNT12,
KCNMB1, TPD52L1, CCN1, SH2B2, RASGRP1, DLK1, MUC16, SH3GL3, PTGS2, KRT19, WFDC2, CD14, RCAN1, TIMM22, MORC4, CCDC81, LMNA, GABRP, BBOF1, MID1, CXCL8, PLCG2, CSTB, STK26, CLDN10,
CDH1, TMPRSS2, SMC1A, MMP9, SERPINB2, MAGEF1, PLK2, RYBP, MAGEA3, HSPB1, ADCY9, ADORA2B, SMPDL3A, PEG3, VPS13C, CXCL5, ERBB3, TCTA, FAM3C, AHCYL2, KLK10, CTSD, FN1, INSR, BCL2L1,
KLF5, LPCAT1, ZNF91, IFI27, MBP, FA2H, DNAJC6, SMTN, SHOX2, CREB3L1, MCOLN1, SDCBP, RAMP1, ATP2C2, ANPEP, MFAP5
